Gene set: N-acetyl-L-leucine-5683
Species: Homo sapiens
Database: Harmonizome dataset CMAP Signatures of Differentially Expressed Genes for Small Molecules
Set type: small molecule perturbation
Association: gene-small molecule associations by differential expression of gene following small molecule perturbation
Measurement: gene expression by microarray

Increased expression (99):
CHRNA4 RHBG VEGFD PRDM16 PCDHB13 OR10C1 OR7C1 WHRN APBA2 NPFF PLCE1 CD53 CD36 PLA2G6 SLC34A2 GUK1 PLP1 C2orf72 STXBP5L SMG7-AS1 KRTAP9-9 GRIA3 GRM1 LDB3 ADAMTS9
IL18 RB1 GNAL H4C5 SPHK2 KRT6B TPSB2 SRCAP GP5 SCARF1 NDRG2 NTRK3 KCTD17 DNAJC4 CACNA1I CNTNAP2 IGF2-AS HES2 SPAG6 CR1 RIMS2 RS1 TNFRSF17 FBLN1 AEBP1
DTX3 GSK3A CRHR2 DGCR8 CD209 MBD3 ZFAND5 TAT C8A HCRT MINDY2 SLC25A37 CACNG1 IL22 TRIM3 CD244 PDPN PCDH9 ZBTB7A MPO MAU2 ALLC MOXD1 TSPAN12 ARHGEF4
CAMK1D HAP1 HS6ST1 GRK4 KCNMA1 CASR TBC1D2B LY86 KHDRBS1 SYT12 VPS53 BIN2 GPER1 ENPP2 COL1A2 SLC43A3 IDUA PRKCA KMO ZNF471 TAF1C IGFBP5 CHD5 C6

Decreased expression (98):
PDE8B, NECAB3, ARL15, MBTD1, PTPN14, LAMA3, NOCT, KCNN4, GNB1L, MYL5, S100A9, ERI3, ZBED1, POMZP3, IFT81, MITF, BPGM, HOXD11, PRAF2, DGAT1, MXD3, SGCG, PTK6, AXIN1, BCOR,
PCOTH, CAPN5, ELOVL4, THOP1, MAPK12, LGALS3BP, COTL1, PRPH, ACTR8, TTC33, H1-3, CASP3, PRSS16, VASP, CDKL3, BEX4, ZNF254, MBNL3, BFSP1, CTNND2, NAT9, TET3, CAMKMT, ITGA3, SLC25A23,
ACAD10, SHARPIN, KMT5A, FAM169A, FKBP5, NR1H3, KRI1, SLC25A28, ZNF324, USP20, ZNF329, GLI3, ASPHD1, ARHGAP45, GLS2, GBP2, IFI6, TNFRSF11A, CGA, SLC41A3, ATP13A2, POLH, TDRD1, POLL, RHPN1-AS1,
MANBA, ZNF250, EOGT, VPS28, ZFHX3, PIM1, GRTP1, NDE1, CLCN2, ZFP69B, KLHL27, CLGN, PTPRU, MYO1D, RCBTB1, CENPQ, ANKRD13C-DT, SCAMP5, HSPA1L, KCNK15, AFAP1, RGP1, IFI27
